# CPC014 MCF7 6H-BRD-K07061353-10.0

Organism: Homo sapiens
Source: Enrichr library LINCS L1000 Chem Pert
Set type: genes differentially expressed after treatment with a drug or compound
Resource: https://clue.io/

Up-regulated or higher (63):
ABCF2, ACAP1, ADH5, AMACR, APOL5, ARID5A, ATP11B, ATP6V1E1, AURKA, BBLN, BHLHE40, C1orf56, CACNA1G, CCDC144A, CCL25, CD40, CFAP410, CFH, CFHR4, CHD1L, CHST5, CIB2, CNTN1, COLGALT2, COQ8A,
CORIN, CRTAP, CSF1, CZIB, DECR2, DICER1, DRAM1, EFNB1, EIF3M, ENSA, EPN2, ERLIN1, FRS3, FSCN1, GADD45A, GRID2, GSTT1, HBB, HSP90B1, HSPH1, KIF15, LIMK1, LOXL1, MBNL1, MELK,
NREP, PATZ1, PDLIM1, PKP3, PLS1, PTK2B, RITA1, SH3BP5, SSBP2, STIMATE, UBE3B, YJU2, ZNF586

Down-regulated or lower (36):
NR3C1, AHCYL2, ARL6IP4, ZP2, ATP6V1D, QTGAL, ATP9A, ERG28, IL1R1, IL27RA, ZNF93, TMEM97, NR1H2, GAR1, AGXT, NR3C2, ZNF839, CASP1, ZNRF4, PROS1, COX7A2, BBS4, NOSIP, PSMB10, DCAF7,
ITFG1, CTNNA1, MMP1, MTCL1, B3GNT1, ARID5B, HNRNPDL, ZNF84, ATP6V0C, DNAH6, RAMP2
